BRD-K16673836
Homo sapiens, Harmonizome dataset LINCS L1000 CMAP Chemical Perturbation Consensus Signatures

Set type: small molecule perturbation
Association: gene-small molecule associations by differential expression of gene following small molecule perturbation
Measurement: gene expression by L1000 assay

Increased expression (22):
- MSH4 (mutS homolog 4)
- GRHPR (glyoxylate and hydroxypyruvate reductase)
- GATD3 (glutamine amidotransferase class 1 domain containing 3)
- FBXO11 (F-box protein 11)
- DESI1 (desumoylating isopeptidase 1)
- METAP1 (methionyl aminopeptidase 1)
- RAP2C (RAP2C, member of RAS oncogene family)
- MSH6 (mutS homolog 6)
- GNE (glucosamine (UDP-N-acetyl)-2-epimerase/N-acetylmannosamine kinase)
- LINC00667 (long independently transcribed non-coding RNA 667)
- ITGB1BP2 (integrin subunit beta 1 binding protein 2)
- LRRC2 (leucine rich repeat containing 2)
- BCAS3 (BCAS3 microtubule associated cell migration factor)
- ZNF835 (zinc finger protein 835)
- ENOPH1 (enolase-phosphatase 1)
- BPTF (bromodomain PHD finger transcription factor)
- TAF4 (TATA-box binding protein associated factor 4)
- ZSWIM1 (zinc finger SWIM-type containing 1)
- RTN2 (reticulon 2)
- RPRM (reprimo, TP53 dependent G2 arrest mediator homolog)
- PSG1 (pregnancy specific beta-1-glycoprotein 1)
- MINDY1 (MINDY lysine 48 deubiquitinase 1)

Decreased expression (51):
CHRNG, GP1BB, KRT3, OR10H1, GNL1, CHEK1, SAMD14, NKX6-1, KDM5A, OR1F1, THTPA, GLP1R, CRYGC, RBPJL, ROM1, POLH, TASL, CLBA1, BIRC7, GRAP2, BORCS8, PLCB3, CLCN1, GGTLC2, EMSY,
NPEPL1, TNFSF14, SLC52A1, MPPED1, MSI1, TNFRSF13B, PARP1, ZFR2, IBA57, MMP15, EDN2, FAM182A, DSPP, PSMF1, BSPRY, ZNF276, OPRL1, GRK1, TUBA4B, ENTPD2, DAXX, CEP170, CISH, EXD3, KCNG2,
CYP2W1
